Organism: Homo sapiens
Source: Enrichr library L1000 Kinase and GPCR Perturbations
Set type: genes differentially expressed after knockdown, knockout, mutation or overexpression of the named gene
Resource: https://clue.io/

Up-regulated or higher (300):
PEX26, ST8SIA5, ETV1, S1PR5, UBAC1, MED22, POU4F3, ELOA2, LOC1720, EFNA5, ATN1, POLE2, AKAP6, LOC647070, TRAPPC2L, RPA4, NAG18, MARK3, SEMA5A, KCNH6, ZMAT5, WDR73, ABCD4, KCNA5, ST3GAL5,
ST3GAL6, PDE12, MYO7B, PRDM13, CYRIB, COL9A1, PPARA, HYAL4, CBR1, FZD9, CHRNB4, ST8SIA1, GPX5, PCDHA2, BPESC1, SMARCA1, OSGIN2, TUB, GNB1L, KIF26B, PRR34, TEX12, KLHL12, GNAT1, GPR63,
IKZF2, HCAR3, ATXN7L3B, LOC100127886, SLITRK3, SELL, IFNA16, PKP3, LGALS9, IMPDH2, FSTL4, TSHZ2, ZNF480, ACIN1, TAX1BP1, TTYH1, TRIM25, PCSK1N, GPR22, LOC100507164, HOXA7, NRXN2, ADAM3A, TRIM23, SLC7A4,
INTS3, KLHDC8A, LOC339290, ALX4, KCNV2, CFAP68, HOXA1, ZNF33B, SLC2A11, FRAT2, B3GAT1, ZKSCAN5, PHKG2, TNNI3K, HMGXB3, MYCNOS, PURG, SIK2, ATG7, DOK2, ALPP, PICK1, SLC15A1, STK10, H3C8,
SP1, ZCCHC4, ZNF214, LOC257152, NAP1L2, ADGB, SPO11, CZIB, ASMT, NXPH4, RBMXL2, PARD6B, ATP1B4, TAF7L, CRYAA, ZNF355P, KRTAP4-7, RNF25, RAP1A, CNTN5, NRIP2, VPS39, ZNF343, FAT2, PLCB2,
STAMBPL1, IMPG2, PAPOLB, TCFL5, SLC7A10, CHRNB2, GDPD5, AURKC, CLXN, FN3K, ITSN1, EFHC1, RBPJL, ACOX3, CLDN11, NPR3, RIPK1, PCDH7, HCRTR1, C19orf73, ZSCAN2, SLC12A3, CDH20, IFT56, VHL,
PHTF2, NFKB2, PRKAG2, TP53I11, DNAAF1, RPL10, NAGA, L3MBTL1, BMAL2, EFNB3, INTS13, PBOV1, H4C2, C5AR2, CBLN1, ZFPL1, TLN2, CACNA2D1, TGFBRAP1, PLCH1, UBXN1, ZNF780B, MCF2L2, IFT25, PCDHGA11,
G3BP1, MAGIX, SCN11A, KCNE1, LOC399904, ST7, DNAH9, TMCO6, TNKS, CTNND2, NPHP1, IFT38, DNAJC4, TRMT44, SYCE1L, RAP2B, SEMA6A, NPRL3, NLGN3, CHD1L, TRIM46, UBQLN2, N4BP3, MLNR, DLD,
SKAP1, DPF3, MGC13053, NLE1, HUWE1, ZFP2, RAPGEF3, SHH, KL, NAB1, THAP9, HCN4, SULT1E1, TMEM97, LRRN2, MFSD6, TAS2R9, ZNF471, DNAH3, CFAP69, SENP7, SMG6, TAS2R8, DHRS12, OMP,
TXNL4B, IFNA5, MBTD1, CCDC144A, HS3ST3B1, PPFIA3, ADAMTS13, WRN, MOSPD2, HRH4, TEX13A, RFC1, PPY2P, NXF2, TNFSF18, APOOL, COL19A1, DOT1L, PLA2R1, LOC100505960, RGS6, RUNX2, DAB1, PCLO, EFCAB6,
AVPR1B, ZNF362, FUT3, LIMK2, CRYBA2, AMELX, NEUROG1, WWP2, NDUFB6, OR12D2, LOC441204, CERK, KNTC1, IGHMBP2, HNRNPA3P1, NOL12, PHF3, HOXC8, RTEL1, EIF1AX, LOC157562, USH2A, OR10H1, SLC4A10, SPRY4,
TBX6, P2RX6, POU1F1, WIF1, CHRNB3, RAB30, CDKN2A-AS1, SPATA1, CUZD1, ARHGAP28, CDC7, IFT70A, CSRNP2, DDB1, IL33R, HYDIN, DLST, BMP7, PITX3, SRC, RFPL1, IKZF3, SUMO4, TBX1, PRKD1

Down-regulated or lower (300):
ABCA7, ADAMTS2, ADRA1A, AGAP2, AHSA1, AMMECR1, AP2S1, ARMCX5, ATG3, AVP, B4GALT3, BACH2, BCAP29, BCKDHB, BCL9, BET1L, BICDL1, BICRAL, BORCS6, C6orf120, CACNA1D, CALCB, CAMK2N1, CARD9, CCAR2,
CCDC85B, CCR6, CDC14A, CDK13, CDY1, CEACAM6, CFTR, CHIA, CHRNA4, CHST10, CHST11, CLPP, CLTB, COL8A1, COMMD4, COPB2, COX7B, CPN1, CRTC1, CRYAB, CRYGC, CTNS, CYB5R1, CYP2A7P1, DCTN3,
DDR1-DT, DDX17, DDX47, DICER1, DLG5, DMP1, DUSP8, E2F6, EDA2R, EEF1A1, EGLN1, EIF5A, ELOVL5, ELP3, EMD, ENTREP3, EPS8L3, ETV2, EVI5, EVL, EXOSC1, F2RL3, FAM186A, FBXO5, FCN2,
FMO1, FOXB1, FPR1, GFI1B, GFOD2, GGA1, GLG1, GMEB1, GMEB2, GNAS, GOLGA2P5, GOLIM4, GPN1, GPR143, GRIP1, GSPT1, H1-1, H1-5, H1-6, H2AZ1, HAND2, HDHD3, HIF1AN, HMHB1, HSD17B11,
HTR5A, HTR7P1, IGH, IL17RC, IL1RN, IL36A, INTS12, INTS15, IQSEC1, JAK3, JMJD6, KAT8, KCNC2, KCNH4, KDELR3, KDM5B, KIF1C, KRT18, KRT84, KSR1, LAIR2, LAMA1, LBR, LDHC, LEPROTL1,
LGALS1, LGR5, LIG1, LILRP2, LMAN2, LRP5L, MACF1, MACROH2A1, MACROH2A2, MAGED2, MAP1LC3C, MAP2K2, MBL2, MCMBP, MECP2, MED13L, MGAT5, MICU2, MIR622, MOS, MS4A6A, MSRB2, MT1X, MT2A, MTHFR,
MTMR4, MTO1, MTR, MYOZ1, N4BP1, NAA80, NAGLU, NOL4, NUDT13, NUP37, OTOF, P2RY1, PAGR1, PCDHB11, PCMT1, PCSK7, PDE11A, PDE2A, PES1, PFKFB4, PHOX2A, PIK3R4, PLA1A, PLIN2, PLXNC1,
POLR1E, POMGNT1, POMT1, PPIA, PPM1B, PPP1R11, PPP6R3, PRDM16, PRKAB1, PROS1, PRPF38B, PSMB4, PSMD2, PTPN3, PTPN6, PTPRR, PTPRS, RAB17, RABIF, RAP1B, RBM26, RBP1, RBP3, REXO4, RGS11,
RMDN3, RNF138, RNF38, ROBO4, RPL13A, RPL15, RPL19, RPL28, RPL29, RPLP2, RPS12, RPS19, RPS29, RPS3, RPSA, SACM1L, SCN1B, SCN2B, SDF2L1, SEMA3D, SEMA4D, SETBP1, SIPA1, SIX3, SLC16A7,
SLC1A1, SLC1A4, SLC25A42, SLC27A2, SLC27A5, SLC33A1, SLC35D1, SLC38A12, SLC38A2, SLC61A1, SLC6A13, SLC6A14, SLC9A5, SLCO1B3, SMAD6, SMAD9, SMARCC2, SNRNP25, SOCS3, SOS2, SP2, SPAG7, SPRY2, SRSF10, SSTR5,
STAG2, STOML1, SVIL, SYNGR3, SZRD1, TAL1, TBXAS1, TEDAR, TFEB, TGM4, THAP1, THAP11, THOC7, TIE1, TMEM121, TMEM243, TMX2, TNFRSF17, TNFRSF21, TOLLIP, TOR1A, TRBV10-2, TRIB3, TRIM3, TRIM5,
TRIP10, TSC22D2, TTC31, TYW1, TYW2, UCN, UNC5C, UQCRQ, USP19, VAMP5, VWA7, WDR37, WNT8B, XPOT, YY1, YY1AP1, ZC3H13, ZDHHC3, ZFY, ZFYVE26, ZNF106, ZNF174, ZNF263, ZNF408, ZPR1P1

Set: EPHA6 knockdown 96h HEPG2
